apigenin
Homo sapiens, DSigDB

Evidence: expression signature from Connectivity Map microarrays

Down in HL60 cells (396):
ABCF2, ACTR6, ADCY7, ADCY9, ADGRA3, ADORA2B, ADRB2, ADSS2, AGL, AKAP1, AKAP9, ALG6, ALMS1, AMPD3, ANXA8, ANXA8L1, ARG1, ARHGEF40, ARMCX5, ARNT, ASCC1, ATF5, BAG2, BATF3, BCL11A,
BET1, BMP2K, BNIP3, BRD3OS, CA2, CACNA2D3, CALM1, CALM2, CALM3, CASD1, CASP1, CASP6, CBFA2T3, CCDC85B, CCDC88A, CCNA1, CCPG1, CCR2, CD1D, CD244, CD300A, CD47, CD58, CDC25B, CDC42BPA,
CDC42EP3, CDCA3, CEBPA, CEBPD, CEBPE, CENPF, CEP68, CEP83, CHORDC1, CHST10, CHST12, CITED2, CLASP2, CLTCL1, COQ8A, COX20, CREBL2, CRLF3, CRYBB2P1, CRYBG1, CRYBG3, CSF2RB, CTPS1, CUTC, CX3CR1,
CYB5A, CYP1B1, CYP20A1, DENND10, DENND10P1, DENND2D, DIDO1, DIMT1, DIXDC1, DKK2, DLEU2, DLG1, DLX2, DNAAF4-CCPG1, DNAJA1, DNAJC12, DOP1B, EAF2, ECD, EHBP1, EHD4, EMG1, ENDOD1, ENDOG, ENSA,
ENTPD1-AS1, EPS15, EPS8, EXOG, FAM117A, FAM13A, FAM216A, FANCL, FAS, FAT1, FBXO11, FBXO16, FBXO21, FIRRM, FPGT, FRAT1, FRMD4B, FRY, FUBP1, FUCA1, FUT4, FUT7, FZD5, GADD45A, GALNT11,
GBA1LP, GCLC, GFI1, GGCX, GLS, GLT8D1, GLUL, GNG10, GRK6, GTPBP8, HACD2, HCAR3, HCK, HDAC9, HEATR3, HEG1, HERC5, HEXIM1, HGF, HIBCH, HILPDA, HK2, HNRNPA0, HNRNPDL, HSPBAP1,
IFI16, IKBKE, IKZF1, INHBE, INTS6, IRAG2, IRAK3, IRF8, ISOC1, IVNS1ABP, JADE2, JAG1, JMJD6, KANK2, KAT6B, KBTBD11, KCNN2, KCTD12, KHNYN, KIAA0930, KIFAP3, KLC1, KLHL9, LAMC1, LEPROTL1,
LMNB1, LOC100505991, LPAR6, LPGAT1, LPL, LXN, LY9, MAD1L1, MAFB, MALT1, MAN1A2, MAP3K5, MARCHF8, MAT2A, MCM3, MCRS1, MED21, MEIS2, MEPCE, MICALL1, MIR3658, MIR4680, MNDA, MOCOS, MPDU1,
MS4A6A, MSH2, MSRB1, MTFR1, MTR, MYB, MYC, MYD88, MYO10, N4BP2L2, NACC2, NAGK, NASP, NCF1, NCF1B, NCF1C, NCF2, NEIL3, NEK1, NETO2, NFE2, NGLY1, NOC3L, NR2F2, NUDT4,
NUDT4B, NUP85, NUP98, OIP5, OLIG2, OSBPL3, OTUB1, OTULINL, PAIP1, PAPOLA, PAQR3, PDCD11, PDCD4, PDGFC, PDLIM5, PEX3, PHF21A, PHLDA2, PHTF1, PICALM, PIGC, PKD1P1, PLA2G4A, PLEKHO1, PLIN2,
PLPP1, PLXNA1, PNN, POGLUT1, POLA2, POLE2, PON2, PPP1CC, PPP2R1B, PRP4K, PRPSAP1, PRPSAP2, PRR3, PSIP1, PSME4, PSMG1, PTCH1, PTGER4, PTGS1, PTX3, PWP2, QKI, RAB11A, RABGAP1L, RAD50,
RANBP2, RBFA, RBM12, RCBTB2, RETREG1, RFC3, RFX5, RGS13, RLIG1, RNASE6, RNF125, RNF44, RPP40, RPS6KA5, RRAGD, RRM2, RRP7A, RUNX3, SAP30, SEH1L, SERPINB1, SERPINB2, SERPINB8, SF3B3, SLA,
SLC16A1, SLC19A2, SLC25A11, SLC27A2, SLC29A1, SLC29A2, SLC2A5, SLC35A1, SLC35D1, SLC39A14, SLC4A7, SLC5A3, SLC6A10P, SLC6A8, SLC7A6, SLK, SMAD1, SMARCA2, SOX4, SP100, SPART, SPC25, SRSF1, SRSF3, SRSF7,
SSX2IP, ST6GAL1, STAU2, STC2, STK17A, SYNCRIP, SYNJ2, TAF4B, TARDBP, TBC1D30, TBC1D4, TBC1D8, TBC1D9, TCF4, TCTA, TDP1, TDRD7, TFEC, TGFBRAP1, TGIF2, THADA, THEMIS2, TIPARP, TIPIN, TJP2,
TLCD3A, TLE4, TLR2, TMEM165, TMT1A, TMX4, TNFAIP8, TNFRSF21, TNFSF10, TNS1, TNS3, TOR1AIP2, TPM1, TRAF3IP3, TRAM2, TRHDE, TRIM37, TRMT11, TRMT2B, TRMT61B, TSEN2, TTC27, TTLL12, TUBA4A, TUBB6,
TWIST1, U2SURP, UBAP2L, UBTF, UCK2, USP13, UTP18, VAV3, VDR, VPS13B, WT1, WTAP, XYLT1, YLPM1, ZBTB1, ZC3HAV1, ZFP64, ZNF248, ZNF33B, ZNF395, ZWILCH

Up in HL60 cells (196):
MTF1 KDELR2 ADORA2A H2BC5 DENND1A CTNND1 FBXL18 RGS5 FNDC3A VAMP3 ZRSR2P1 SEC23B AGAP6 CSTF3 UCN DNAJB6 SMIM7 SF3B3 SCG5 H2AC6 RRAS2 ZBTB43 ERP44 IP6K1 GCOM1
BIRC5 FAM114A1 LPAR2 PIGG LOC157562 EGR1 AOC3 FEM1B HBEGF AKAP17A GOLGA5 RBM48 ACTG1P4 RGPD6 SLC30A1 CBX5 AMY2A CCNT1 PRKAR1A BMS1P1 RRN3P1 ZNF451 TTLL3 RBM3 DPM3
MSH4 TAC3 RPL31 MT1G STX16 SFPQ RANBP10 PAQR6 HBS1L GOLPH3L BCCIP SLC33A1 NEB CTC-338M12.4 ARPC4-TTLL3 LOC100996792 RC3H2 DCAF10 CTSK ZNF419 DNAJB14 NR4A3 RBKS CELF1 ABAT
RAB22A AGAP7P EGR3 AMY1A AMY1B ANKRD46 CLEC4A PPP2R1B MCL1 HSPA13 FLOT1 KRCC1 FICD ZNF432 LOC100505991 ABCF2 PABPN1 RPS6KC1 UBOX5 ST20 NT5E YKT6 MAP2K3 TNF MT1X
PRDM2 DNAJB9 IER3 AGGF1 H3-3A ALDH8A1 DIDO1 PTPRE APOLD1 PTPMT1 SH2B3 TAF9B TBX19 ARK2N MT1F PEX13 SKIL SEC24D CBY1 NUP88 LDLRAD4 NPR3 NAB2 RGPD5 TVP23B
MT1M AMY2B RGPD8 TMEM187 MICOS10P1 LINC01963 H3-3B CCL4 KPNA1 CEL KBTBD4 CENPA POLR2M FAM193B KPNA4 ZNF281 PGM3 LOC101060581 TSSC4 MT2A ZCCHC4 SRP19 GTSE1 ZKSCAN1 TMX2-CTNND1
CLK3 CHST7 KAT8 SLC35A2 CSNK1D NR4A1 SPECC1L-ADORA2A ATG12 ELAC1 DUSP4 ANGEL2 ZNF500 AVIL RGPD4 MIR4738 RHOB CCL20 ZNF211 MRPS14 MT1P3 CLP1 GCM1 PIGC N4BP2L2 AGAP11
ZNF137P SUPT4H1 UBE2L3 NR4A2 AMY1C RFPL3S MT1H CREM ANKRD10 BTBD18 GMFB MYZAP DNAJB4 CRK MYH15 YIPF5 LSS AGAP4 MTHFD2L RGPD3 HTR2B

Down in MCF7 cells (87):
ADORA2B, AGFG1, ALMS1, AOPEP, ARL4C, ARMCX5, ATP1B1, BBS7, BIK, BRWD1, CAMK2N1, CASP7, CBR3, CCNE2, CD55, CD58, CENPI, CFLAR, CHORDC1, CYP1B1, DLG1, DLX2, DNAJC22, ELK4, EPHA4,
EPS15, EXOG, FGFR3, GABPB1, GHR, HEXIM1, HHEX, HNRNPDL, HOXB7, HSPA2, ID1, ID2, IFRD1, INTS6, INTS7, KIF11, LHX2, MEPCE, MTR, MYO10, N4BP2L2, NAMPT, NEDD4, NFYB, NR2C1,
NUP98, ORC5, PAFAH1B1, PAIP1, PAQR3, PDLIM5, PHTF1, POLE2, PPP4R3B, PRP4K, RAB28, RAD51AP1, RPS6KA5, RRM2, SEC23IP, SLC25A12, SLC6A14, SMAD6, SPC25, SPIN2A, SPIN2B, SRSF10, SRSF3, SRSF6, SRSF7,
SYNCRIP, SYNM, TACC1, TRMT11, TTC17, UBE2B, UTP18, VAV3, WDR48, ZFYVE16, ZIC1, ZNF165

Up in MCF7 cells (51):
PAQR6, H3C4, CD59, RSL1D1, ZMAT3, RPL31, EGR3, UCN, RET, ALDH8A1, MIEF1, TMEM183A, ATP5F1C, TMEM183BP, SUN1, MDM2, N4BP2L2, H3C10, ZRSR2P1, H3C12, SLC30A1, KCTD13, H3C1, H3C7, ADO,
APOLD1, SESN1, RBM14, SMIM7, GPR87, ARPIN-AP3S2, CDKN1A, SRP19, H2AC6, ACTA2, FOSL1, CCDC88C, EGR1, CTC-338M12.4, H3C2, CISH, LOC157562, CDKL3, TRIM66, H3C11, GDF15, SGSH, H3C8, AP3S2, H3C6,
H3C3

Down in PC3 cells (97):
- ACTR5 (actin related protein 5)
- ACVR2A (activin A receptor type 2A)
- ADRB2 (adrenoceptor beta 2)
- ALMS1 (ALMS1 centrosome and basal body associated protein)
- ARID5B (AT-rich interaction domain 5B)
- ARMCX5 (armadillo repeat containing X-linked 5)
- C8orf44-SGK3 (C8orf44-SGK3 readthrough)
- CASD1 (CAS1 domain sialic acid O acetyltransferase 1)
- CCN2 (cellular communication network factor 2)
- CCNE2 (cyclin E2)
- CFLAR (CASP8 and FADD like apoptosis regulator)
- COX20 (cytochrome c oxidase assembly factor COX20)
- CUTC (cutC copper transporter)
- CYP1B1 (cytochrome P450 family 1 subfamily B member 1)
- DAAM1 (dishevelled associated activator of morphogenesis 1)
- DAB2 (DAB adaptor protein 2)
- DDIT3 (DNA damage inducible transcript 3)
- EPS15 (epidermal growth factor receptor pathway substrate 15)
- EXOG (exo/endonuclease G)
- FBXO28 (F-box protein 28)
- FOXN3 (forkhead box N3)
- FUBP1 (far upstream element binding protein 1)
- GABPB1 (GA binding protein transcription factor subunit beta 1)
- GCH1 (GTP cyclohydrolase 1)
- GEM (GTP binding protein overexpressed in skeletal muscle)
- GPER1 (G protein-coupled estrogen receptor 1)
- GPR87 (G protein-coupled receptor 87)
- GRAMD2B (GRAM domain containing 2B)
- HAS2 (hyaluronan synthase 2)
- HEXIM1 (HEXIM P-TEFb complex subunit 1)
- ID3 (inhibitor of DNA binding 3)
- INTS5 (integrator complex subunit 5)
- INTS6 (integrator complex subunit 6)
- ISL1 (ISL LIM homeobox 1)
- ITPR1 (inositol 1,4,5-trisphosphate receptor type 1)
- JUND (JunD proto-oncogene, AP-1 transcription factor subunit)
- KRIT1 (KRIT1 ankyrin repeat containing)
- MEPCE (methylphosphate capping enzyme)
- NAP1L2 (nucleosome assembly protein 1 like 2)
- NAP1L3 (nucleosome assembly protein 1 like 3)
- NR2C1 (nuclear receptor subfamily 2 group C member 1)
- NR3C2 (nuclear receptor subfamily 3 group C member 2)
- NUP98 (nucleoporin 98 and 96 precursor)
- OTULINL (OTU deubiquitinase with linear linkage specificity like)
- P2RY2 (purinergic receptor P2Y2)
- PAIP1 (poly(A) binding protein interacting protein 1)
- PAK2 (p21 (RAC1) activated kinase 2)
- PAQR3 (progestin and adipoQ receptor family member 3)
- PCDH9 (protocadherin 9)
- PHTF1 (putative homeodomain transcription factor 1)
- PIK3R3 (phosphoinositide-3-kinase regulatory subunit 3)
- PLEKHA5 (pleckstrin homology domain containing A5)
- PLK2 (polo like kinase 2)
- POLR3C (RNA polymerase III subunit C)
- PPP2R1B (protein phosphatase 2 scaffold subunit Abeta)
- PPP4R3B (protein phosphatase 4 regulatory subunit 3B)
- PRP4K (pre-mRNA processing factor kinase PRP4K)
- PSME4 (proteasome activator subunit 4)
- PTGER4 (prostaglandin E receptor 4)
- PTHLH (parathyroid hormone like hormone)
- PTX3 (pentraxin 3)
- RGL1 (ral guanine nucleotide dissociation stimulator like 1)
- RPS6KA5 (ribosomal protein S6 kinase A5)
- SEC23IP (SEC23 interacting protein)
- SERPINB8 (serpin family B member 8)
- SERPINE1 (serpin family E member 1)
- SGK1 (serum/glucocorticoid regulated kinase 1)
- SGK3 (serum/glucocorticoid regulated kinase family member 3)
- SIM2 (SIM bHLH transcription factor 2)
- SLC11A2 (solute carrier family 11 member 2)
- SLC35D1 (solute carrier family 35 member D1)
- SP100 (SP100 nuclear body protein)
- SP140L (SP140 like nuclear body protein)
- SRSF10 (serine and arginine rich splicing factor 10)
- SRSF3 (serine and arginine rich splicing factor 3)
- SRSF6 (serine and arginine rich splicing factor 6)
- SUOX (sulfite oxidase)
- SYNCRIP (synaptotagmin binding cytoplasmic RNA interacting protein)
- TCF4 (transcription factor 4)
- THBS1 (thrombospondin 1)
- TIAM1 (TIAM Rac1 associated GEF 1)
- TIPARP (TCDD inducible poly(ADP-ribose) polymerase)
- TRAM2 (translocation associated membrane protein 2)
- TRMT2B (tRNA methyltransferase 2B)
- TTC17 (tetratricopeptide repeat domain 17)
- TWIST1 (twist family bHLH transcription factor 1)
- UBE2B (ubiquitin conjugating enzyme E2 B)
- USP46 (ubiquitin specific peptidase 46)
- WDR5B (WD repeat domain 5B)
- WT1 (WT1 transcription factor)
- WTAP (WT1 associated protein)
- ZNF174 (zinc finger protein 174)
- ZNF248 (zinc finger protein 248)
- ZNF26 (zinc finger protein 26)
- ZNF365 (zinc finger protein 365)
- ZNF586 (zinc finger protein 586)
- ZNF654 (zinc finger protein 654)

Up in PC3 cells (32):
- ABCF2 (ATP binding cassette subfamily F member 2)
- ABO (ABO, alpha 1-3-N-acetylgalactosaminyltransferase and alpha 1-3-galactosyltransferase)
- ANKHD1 (ankyrin repeat and KH domain containing 1)
- ANKHD1-EIF4EBP3 (ANKHD1-EIF4EBP3 readthrough)
- CBX5 (chromobox 5)
- CSTF3 (cleavage stimulation factor subunit 3)
- DCLRE1B (DNA cross-link repair 1B)
- EIF4EBP3 (eukaryotic translation initiation factor 4E binding protein 3)
- HNRNPD (heterogeneous nuclear ribonucleoprotein D)
- HTR7P1 (5-hydroxytryptamine receptor 7 pseudogene 1)
- KCTD13 (potassium channel tetramerization domain containing 13)
- LOC100505991
- LOC157562
- N4BP2L2 (NEDD4 binding protein 2 like 2)
- PAQR6 (progestin and adipoQ receptor family member 6)
- PIGC (phosphatidylinositol glycan anchor biosynthesis class C)
- PIGZ (phosphatidylinositol glycan anchor biosynthesis class Z (Gwada blood group))
- POLH (DNA polymerase eta)
- PRB1 (proline rich protein BstNI subfamily 1)
- PRDM2 (PR/SET domain 2)
- RBM14 (RNA binding motif protein 14)
- RPL14 (ribosomal protein L14)
- RPL27A (ribosomal protein L27a)
- RPS10 (ribosomal protein S10)
- RPS11 (ribosomal protein S11)
- RSL1D1 (ribosomal L1 domain containing 1)
- SCG5 (secretogranin V)
- SLC30A1 (solute carrier family 30 member 1)
- TANK (TRAF family member associated NFKB activator)
- TMEM187 (transmembrane protein 187)
- UTP25 (UTP25 small subunit processome component)
- ZNF580 (zinc finger protein 580)
